Set: LJP006 HS578T 24H-BMS-387032-0.12
Species: Homo sapiens
Database: Enrichr library LINCS L1000 Chem Pert
Set type: genes differentially expressed after treatment with a drug or compound
Resource: https://clue.io/

Up-regulated or higher (146):
A2M, ACKR3, ACP5, AGT, AIF1, AK4, AKAP8, ANKRD10, AOC1, APOC2, AQP1, ARPP19, BAG3, BCL11A, BIRC2, BMP2, BRD4, C1R, CA11, CALML4, CAMP, CCL20, CD1E, CD3D, CD74,
CD8A, CD9, CEACAM8, CELF2, CHERP, CHI3L1, CHIC2, CLCA4, CLDN1, CNPY3, COLEC12, COQ10B, CPE, CRABP1, CST3, CTSG, CXADR, CXCL1, CXCL14, CXCL3, CXCL6, CXCL8, DDC, DEFA4, DNTTIP2,
DUSP6, DUSP7, DYRK3, EGR1, ELANE, ENO2, ERBB4, ESR1, F11R, FABP1, FABP5, FAM171A1, FASTKD5, FGFR3, FKBP1A, FOS, FOXJ3, FRZB, FYB1, FZD5, GAS7, GCLC, GCLM, GNAI1, GPNMB,
HBEGF, HDAC9, HLA-DQA1, HLA-DQB1, HMOX1, HSPA6, IDO1, IL6R, IL7R, IRF6, ITM2C, KBTBD11, KHDC4, KIF5C, KLHL21, KRT19, LMO4, LSR, MCTP1, MGAM, MICB, MME, MMP14, MMP3, MS4A3,
MT1F, MT1M, NDRG1, NOLC1, P3H2, PDE9A, PDZK1IP1, PER2, PERP, PI3, POLR1C, PPIG, PTPRN2, PTPRO, RAB25, RASA4, RGS10, RIOK3, RNMT, S100A8, S100A9, SAT1, SELENOP, SERPINB2, SERPINF1,
SH3YL1, SIRPA, SLC6A8, SMIM7, SNX10, SOD2, SPINT1, SPRR1B, ST6GALNAC2, STAP2, TCTN1, TENT5A, TFPI2, TGFA, TICAM1, TRBC1, TSPAN7, TUSC3, UTP14A, VAV3, XIST

Down-regulated or lower (108):
- AARS1 (alanyl-tRNA synthetase 1)
- ABLIM1 (actin binding LIM protein 1)
- ACLY (ATP citrate lyase)
- ACTA1 (actin alpha 1, skeletal muscle)
- ACTA2 (actin alpha 2, smooth muscle)
- ACTC1 (actin alpha cardiac muscle 1)
- AGTR1 (angiotensin II receptor type 1)
- AK1 (adenylate kinase 1)
- ALDH1A1 (aldehyde dehydrogenase 1 family member A1)
- AMIGO2 (adhesion molecule with Ig like domain 2)
- ARHGEF12 (Rho guanine nucleotide exchange factor 12)
- ARHGEF2 (Rho/Rac guanine nucleotide exchange factor 2)
- ATP1B1 (ATPase Na+/K+ transporting subunit beta 1)
- ATP5MC2 (ATP synthase membrane subunit c locus 2)
- BLMH (bleomycin hydrolase)
- BMERB1 (bMERB domain containing 1)
- C2CD5 (C2 calcium dependent domain containing 5)
- CAST (calpastatin)
- CBS (cystathionine beta-synthase)
- CD24 (CD24 molecule)
- CD69 (CD69 molecule)
- CIRBP (cold inducible RNA binding protein)
- CLIC3 (CLIC family member 3)
- CLU (clusterin)
- CMAHP (cytidine monophospho-N-acetylneuraminic acid hydroxylase, pseudogene)
- COL5A1 (collagen type V alpha 1 chain)
- COMMD4 (COMM domain containing 4)
- DDIT4 (DNA damage inducible transcript 4)
- DDX17 (DEAD-box helicase 17)
- DEPP1 (DEPP autophagy regulator 1)
- DNAJC12 (DnaJ heat shock protein family (Hsp40) member C12)
- DPYSL2 (dihydropyrimidinase like 2)
- ECD (ecdysoneless cell cycle regulator)
- EEF1D (eukaryotic translation elongation factor 1 delta)
- EFS (embryonal Fyn-associated substrate)
- EIF4EBP1 (eukaryotic translation initiation factor 4E binding protein 1)
- FBN1 (fibrillin 1)
- FYN (FYN proto-oncogene, Src family tyrosine kinase)
- FZD7 (frizzled class receptor 7)
- GALE (UDP-galactose-4-epimerase)
- GALNT10 (polypeptide N-acetylgalactosaminyltransferase 10)
- GAS1 (growth arrest specific 1)
- GLRX (glutaredoxin)
- GRB10 (growth factor receptor bound protein 10)
- HOXC6 (homeobox C6)
- HSPA8 (heat shock protein family A (Hsp70) member 8)
- IARS1 (isoleucyl-tRNA synthetase 1)
- ICAM2 (intercellular adhesion molecule 2)
- KLHL41 (kelch like family member 41)
- LRRC17 (leucine rich repeat containing 17)
- MAGED2 (MAGE family member D2)
- MARCKSL1 (MARCKS like 1)
- MB (myoglobin)
- MET (MET proto-oncogene, receptor tyrosine kinase)
- MGP (matrix Gla protein)
- MTHFD2 (methylenetetrahydrofolate dehydrogenase (NADP+ dependent) 2, methenyltetrahydrofolate cyclohydrolase)
- MTUS1 (microtubule associated scaffold protein 1)
- MYBPC1 (myosin binding protein C1)
- MYL1 (myosin light chain 1)
- MYL6B (myosin light chain 6B)
- MYO10 (myosin X)
- NEAT1 (nuclear paraspeckle assembly transcript 1)
- NEFL (neurofilament light chain)
- NNMT (nicotinamide N-methyltransferase)
- OAS1 (2'-5'-oligoadenylate synthetase 1)
- OXA1L (OXA1L mitochondrial inner membrane insertase)
- PACSIN3 (protein kinase C and casein kinase substrate in neurons 3)
- PAPSS2 (3'-phosphoadenosine 5'-phosphosulfate synthase 2)
- PBK (PDZ binding kinase)
- PBX1 (PBX homeobox 1)
- PCM1 (pericentriolar material 1)
- PDCD4 (programmed cell death 4)
- PDE4DIP (phosphodiesterase 4D interacting protein)
- PEG10 (paternally expressed 10)
- PEX11A (peroxisomal biogenesis factor 11 alpha)
- PKM (pyruvate kinase M1/2)
- PLAAT3 (phospholipase A and acyltransferase 3)
- PLS3 (plastin 3)
- POLE2 (DNA polymerase epsilon 2, accessory subunit)
- POP4 (POP4 ribonuclease P/MRP subunit)
- PPIE (peptidylprolyl isomerase E)
- PSMC3 (proteasome 26S subunit, ATPase 3)
- PSMG1 (proteasome assembly chaperone 1)
- RABGAP1 (RAB GTPase activating protein 1)
- RGS1 (regulator of G protein signaling 1)
- RNASEH2A (ribonuclease H2 subunit A)
- RRM1 (ribonucleotide reductase catalytic subunit M1)
- SKIC2 (SKI2 subunit of superkiller complex)
- SLC25A11 (solute carrier family 25 member 11)
- SMARCA1 (SNF2 related chromatin remodeling ATPase 1)
- SMC4 (structural maintenance of chromosomes 4)
- SOX4 (SRY-box transcription factor 4)
- SPP1 (secreted phosphoprotein 1)
- SPTAN1 (spectrin alpha, non-erythrocytic 1)
- TCF12 (transcription factor 12)
- TIMM17B (translocase of inner mitochondrial membrane 17B)
- TMEM50A (transmembrane protein 50A)
- TNNC1 (troponin C1, slow skeletal and cardiac type)
- TOP2A (DNA topoisomerase II alpha)
- TPM1 (tropomyosin 1)
- TPM2 (tropomyosin 2)
- TUBB (tubulin beta class I)
- TUBB3 (tubulin beta 3 class III)
- TUBB4B (tubulin beta 4B class IVb)
- TWF2 (twinfilin actin binding protein 2)
- UXT (ubiquitously expressed prefoldin like chaperone)
- WASHC4 (WASH complex subunit 4)
- ZIC1 (Zic family zinc finger 1)
